Organism: Homo sapiens
Source: Harmonizome dataset CMAP Signatures of Differentially Expressed Genes for Small Molecules
Set type: small molecule perturbation
Association: gene-small molecule associations by differential expression of gene following small molecule perturbation
Measurement: gene expression by microarray

Increased expression (100):
- ADRA2C (adrenoceptor alpha 2C)
- AFF2 (ALF transcription elongation factor 2)
- AGAP2 (ArfGAP with GTPase domain, ankyrin repeat and PH domain 2)
- ALOX5 (arachidonate 5-lipoxygenase)
- ANGEL2 (angel homolog 2)
- ANXA2P2 (annexin A2 pseudogene 2)
- AQP1 (aquaporin 1 (Colton blood group))
- BCL2L1 (BCL2 like 1)
- CABP1 (calcium binding protein 1)
- CACNA2D2 (calcium voltage-gated channel auxiliary subunit alpha2delta 2)
- CARD10 (caspase recruitment domain family member 10)
- CBX8 (chromobox 8)
- CCL22 (C-C motif chemokine ligand 22)
- CDKL1 (cyclin dependent kinase like 1)
- CDO1 (cysteine dioxygenase type 1)
- CFLAR (CASP8 and FADD like apoptosis regulator)
- CGA (glycoprotein hormones, alpha polypeptide)
- CHRM3 (cholinergic receptor muscarinic 3)
- CLEC4E (C-type lectin domain family 4 member E)
- CRABP2 (cellular retinoic acid binding protein 2)
- CREM (cAMP responsive element modulator)
- DCT (dopachrome tautomerase)
- DNAI2 (dynein axonemal intermediate chain 2)
- DNAJC28 (DnaJ heat shock protein family (Hsp40) member C28)
- DRC4 (dynein regulatory complex subunit 4)
- DUSP7 (dual specificity phosphatase 7)
- EGFL6 (EGF like domain multiple 6)
- EGR4 (early growth response 4)
- EML2 (EMAP like 2)
- FBXO4 (F-box protein 4)
- FLT3LG (fms related receptor tyrosine kinase 3 ligand)
- GFOD2 (Gfo/Idh/MocA-like oxidoreductase domain containing 2)
- GJD2 (gap junction protein delta 2)
- GP6 (glycoprotein VI platelet)
- GPR22 (G protein-coupled receptor 22)
- GRB7 (growth factor receptor bound protein 7)
- GRIK5 (glutamate ionotropic receptor kainate type subunit 5)
- H2BC11 (H2B clustered histone 11)
- H2BC15 (H2B clustered histone 15)
- HLCS (holocarboxylase synthetase)
- HMGN5 (high mobility group nucleosome binding domain 5)
- HMOX1 (heme oxygenase 1)
- HNMT (histamine N-methyltransferase)
- HOXA4 (homeobox A4)
- HOXC4 (homeobox C4)
- HSDL2 (hydroxysteroid dehydrogenase like 2)
- HYAL1 (hyaluronidase 1)
- IL1RAP (interleukin 1 receptor accessory protein)
- INO80B (INO80 complex subunit B)
- KCNA3 (potassium voltage-gated channel subfamily A member 3)
- KCNJ5 (potassium inwardly rectifying channel subfamily J member 5)
- KCNS1 (potassium voltage-gated channel modifier subfamily S member 1)
- LDLRAD4 (low density lipoprotein receptor class A domain containing 4)
- LIMK1 (LIM domain kinase 1)
- LSM4 (LSM4 homolog, U6 small nuclear RNA and mRNA degradation associated)
- LTBP2 (latent transforming growth factor beta binding protein 2)
- MAPT (microtubule associated protein tau)
- MDFI (MyoD family inhibitor)
- NBR2 (neighbor of BRCA1 lncRNA 2)
- NFKBIB (NFKB inhibitor beta)
- NPPA (natriuretic peptide A)
- NR6A1 (nuclear receptor subfamily 6 group A member 1)
- OPTN (optineurin)
- OR1E1 (olfactory receptor family 1 subfamily E member 1)
- PDK2 (pyruvate dehydrogenase kinase 2)
- PI4K2A (phosphatidylinositol 4-kinase type 2 alpha)
- PLPBP (pyridoxal phosphate binding protein)
- PSG3 (pregnancy specific beta-1-glycoprotein 3)
- PSME4 (proteasome activator subunit 4)
- RANBP1 (RAN binding protein 1)
- RBP4 (retinol binding protein 4)
- REPS1 (RALBP1 associated Eps domain containing 1)
- RTEL1 (regulator of telomere elongation helicase 1)
- RUFY3 (RUN and FYVE domain containing 3)
- RUNX1 (RUNX family transcription factor 1)
- RXRB (retinoid X receptor beta)
- SCN11A (sodium voltage-gated channel alpha subunit 11)
- SGCD (sarcoglycan delta)
- SLC12A8 (solute carrier family 12 member 8)
- SLC26A3 (solute carrier family 26 member 3)
- SLC35F5 (solute carrier family 35 member F5)
- SLCO1C1 (solute carrier organic anion transporter family member 1C1)
- SNAPC5 (small nuclear RNA activating complex polypeptide 5)
- SORBS2 (sorbin and SH3 domain containing 2)
- SPATA1 (spermatogenesis associated 1)
- SPTLC2 (serine palmitoyltransferase long chain base subunit 2)
- SSH3 (slingshot protein phosphatase 3)
- SSX3 (SSX family member 3)
- STARD13 (StAR related lipid transfer domain containing 13)
- STS (steroid sulfatase)
- SUGP1 (SURP and G-patch domain containing 1)
- SULT2A1 (sulfotransferase family 2A member 1)
- SYT5 (synaptotagmin 5)
- TMCC2 (transmembrane and coiled-coil domain family 2)
- UPK3B (uroplakin 3B)
- USP29 (ubiquitin specific peptidase 29)
- ZC3H13 (zinc finger CCCH-type containing 13)
- ZER1 (zyg-11 related cell cycle regulator)
- ZMAT5 (zinc finger matrin-type 5)
- ZNF81 (zinc finger protein 81)

Decreased expression (98):
- ABCA7 (ATP binding cassette subfamily A member 7)
- ACP3 (acid phosphatase 3)
- ADAMTS5 (ADAM metallopeptidase with thrombospondin type 1 motif 5)
- ADM (adrenomedullin)
- ADRB2 (adrenoceptor beta 2)
- BAG4 (BAG cochaperone 4)
- BNIP3 (BCL2 interacting protein 3)
- CLCF1 (cardiotrophin like cytokine factor 1)
- DDN (dendrin)
- DHCR24 (24-dehydrocholesterol reductase)
- DNAJA4 (DnaJ heat shock protein family (Hsp40) member A4)
- DNAJB2 (DnaJ heat shock protein family (Hsp40) member B2)
- DNAJC3 (DnaJ heat shock protein family (Hsp40) member C3)
- DNM3 (dynamin 3)
- EFNA3 (ephrin A3)
- EGLN1 (egl-9 family hypoxia inducible factor 1)
- FBXO31 (F-box protein 31)
- FGL2 (fibrinogen like 2)
- FOS (Fos proto-oncogene, AP-1 transcription factor subunit)
- FSTL3 (follistatin like 3)
- GFI1 (growth factor independent 1 transcriptional repressor)
- GNG11 (G protein subunit gamma 11)
- GPATCH3 (G-patch domain containing 3)
- GRIP2 (glutamate receptor interacting protein 2)
- HCAR3 (hydroxycarboxylic acid receptor 3)
- HEMK2 (HemK methyltransferase 2, ETF1 glutamine and histone H4 lysine)
- HILPDA (hypoxia inducible lipid droplet associated)
- HOXA5 (homeobox A5)
- HROB (homologous recombination factor with OB-fold)
- HYAL3 (hyaluronidase 3)
- IGFLR1 (IGF like family receptor 1)
- IL3RA (interleukin 3 receptor subunit alpha)
- ITGB7 (integrin subunit beta 7)
- KIF13B (kinesin family member 13B)
- KLHL21 (kelch like family member 21)
- KLHL28 (kelch like family member 28)
- LHFPL6 (LHFPL tetraspan subfamily member 6)
- LPAR6 (lysophosphatidic acid receptor 6)
- LY6G6C (lymphocyte antigen 6 family member G6C)
- MAP3K20 (mitogen-activated protein kinase kinase kinase 20)
- MAP3K8 (mitogen-activated protein kinase kinase kinase 8)
- MCTP2 (multiple C2 and transmembrane domain containing 2)
- MEGF8 (multiple EGF like domains 8)
- MRM1 (mitochondrial rRNA methyltransferase 1)
- NCALD (neurocalcin delta)
- NCF1C (neutrophil cytosolic factor 1C (pseudogene))
- NCKAP1L (NCK associated protein 1 like)
- NDRG1 (N-myc downstream regulated 1)
- NFE2 (nuclear factor, erythroid 2)
- NSUN6 (NOP2/Sun RNA methyltransferase 6)
- NXPE3 (neurexophilin and PC-esterase domain family member 3)
- PANX1 (pannexin 1)
- PFKFB3 (6-phosphofructo-2-kinase/fructose-2,6-biphosphatase 3)
- PIK3R2 (phosphoinositide-3-kinase regulatory subunit 2)
- PLCD1 (phospholipase C delta 1)
- PMFBP1 (polyamine modulated factor 1 binding protein 1)
- PODXL2 (podocalyxin like 2)
- PORCN (porcupine O-acyltransferase)
- PYGB (glycogen phosphorylase B)
- RAB17 (RAB17, member RAS oncogene family)
- RAB33A (RAB33A, member RAS oncogene family)
- RABL6 (RAB, member RAS oncogene family like 6)
- RCBTB2 (RCC1 and BTB domain containing protein 2)
- REC8 (REC8 meiotic cohesin complex component)
- RGS13 (regulator of G protein signaling 13)
- RHBDF2 (rhomboid 5 homolog 2)
- RUSC2 (RUN and SH3 domain containing 2)
- RWDD2A (RWD domain containing 2A)
- SCAMP4 (secretory carrier membrane protein 4)
- SCAMP5 (secretory carrier membrane protein 5)
- SCUBE3 (signal peptide, CUB domain and EGF like domain containing 3)
- SETD1A (SET domain containing 1A, histone lysine methyltransferase)
- SGPP1 (sphingosine-1-phosphate phosphatase 1)
- SLC16A4 (solute carrier family 16 member 4)
- SLC20A2 (solute carrier family 20 member 2)
- SLC2A3 (solute carrier family 2 member 3)
- SLC39A1 (solute carrier family 39 member 1)
- SLC3A1 (solute carrier family 3 member 1)
- SLC7A2 (solute carrier family 7 member 2)
- SND1-IT1 (SND1 intronic transcript 1)
- SOX12 (SRY-box transcription factor 12)
- TAB1 (TGF-beta activated kinase 1 (MAP3K7) binding protein 1)
- TAS2R10 (taste 2 receptor member 10)
- TCTA (T cell leukemia translocation altered)
- THEM6 (thioesterase superfamily member 6)
- TIPARP (TCDD inducible poly(ADP-ribose) polymerase)
- TMEM177 (transmembrane protein 177)
- TMEM45A (transmembrane protein 45A)
- TRIM45 (tripartite motif containing 45)
- UBE2NL (ubiquitin conjugating enzyme E2 N like (gene/pseudogene))
- UNC119 (unc-119 lipid binding chaperone)
- UPK3A (uroplakin 3A)
- USB1 (U6 snRNA biogenesis phosphodiesterase 1)
- USP6 (ubiquitin specific peptidase 6)
- ZNF345 (zinc finger protein 345)
- ZNF395 (zinc finger protein 395)
- ZNF804A (zinc finger protein 804A)
- ZNF862 (zinc finger protein 862)

Gene list: nifuroxazide-2490
